# BRD-A49680073_-666_HEPG2_6.0_h_10.0_um

Organism: Homo sapiens
Source: Harmonizome dataset LINCS L1000 CMAP Signatures of Differentially Expressed Genes for Small Molecules
Set type: small molecule perturbation
Association: gene-small molecule associations by differential expression of gene following small molecule perturbation
Measurement: gene expression by L1000 assay

Increased expression (96):
DDIT4, MAFF, EMP1, GULP1, IFRD1, CEBPG, MT1X, MIR22HG, RND3, MYOF, MT1E, GADD45B, SLC30A1, H1-0, ATF3, MT1HL1, RB1CC1, HSPA1A, DNAJB1, F2RL1, SERTAD2, MT1G, H2BC4, HSPA6, CHI3L1,
CD55, GCLM, BIRC3, BEX4, ACTN1, KLF6, COL5A2, MT1H, BMP2, FHL2, TCF7L2, PHLDA1, FOSL1, DUSP1, TAGLN, HTATIP2, ISG20, CHIC2, 1060P11.3, GABARAPL1, BAG3, NIBAN1, SQSTM1, SH3GLB1, LAPTM5,
MTHFD2, UPP1, RHOC, RIGI, HCAR3, TXNRD1, CD9, HPGD, NRIP1, ZYX, HMOX1, PPP1R15A, RIOK3, NTRK2, CDC42BPA, GABBR2, SDC4, DDIT3, TPD52, IL32, PMAIP1, TFAP2C, HBP1, SLC7A11, ASNS,
CLEC2B, KRT7, KRT18, MCL1, EIF5, CCN1, MYL9, GABPB1, CYP4B1, SLC3A2, PHLDA2, TUBB2A, DUSP5, H1-2, ILK, MT1F, H2AC6, LBH, SERPINE1, CARS1, NFIL3

Decreased expression (31):
- TSPAN7 (tetraspanin 7)
- IDI1 (isopentenyl-diphosphate delta isomerase 1)
- TFRC (transferrin receptor)
- LEPR (leptin receptor)
- PXMP2 (peroxisomal membrane protein 2)
- CAST (calpastatin)
- LDHB (lactate dehydrogenase B)
- TGFBR2 (transforming growth factor beta receptor 2)
- XYLT1 (xylosyltransferase 1)
- ENPP2 (ectonucleotide pyrophosphatase/phosphodiesterase 2)
- GPX3 (glutathione peroxidase 3)
- PLAT (plasminogen activator, tissue type)
- AKR7A2 (aldo-keto reductase family 7 member A2)
- SLC75A1 (solute carrier family 75 member 1)
- IER3 (immediate early response 3)
- PDGFRA (platelet derived growth factor receptor alpha)
- FGFR3 (fibroblast growth factor receptor 3)
- IGFBP7 (insulin like growth factor binding protein 7)
- SKP2 (S-phase kinase associated protein 2)
- SDC2 (syndecan 2)
- PSD3 (pleckstrin and Sec7 domain containing 3)
- TMEM243 (transmembrane protein 243)
- VCAN (versican)
- NR2F2 (nuclear receptor subfamily 2 group F member 2)
- MCAM (melanoma cell adhesion molecule)
- HSPA8 (heat shock protein family A (Hsp70) member 8)
- CYFIP2 (cytoplasmic FMR1 interacting protein 2)
- CEBPA (CCAAT enhancer binding protein alpha)
- POSTN (periostin)
- TSPAN12 (tetraspanin 12)
- RRP1B (ribosomal RNA processing 1B)
